Organism: Homo sapiens
Source: Enrichr library RummaGEO DrugPerturbations 2025
Set type: genes differentially expressed after treatment with a drug or compound
Resource: https://rummageo.com/

Up-regulated or higher (627):
PCDHGA6, SLFN5, SGCE, GARIN2, KRT2, ELOVL6, NMUR1, CSMD1, DLG5, FARS2, GCSAML, TMT1A, ZFX, ARHGAP25, CD247, SGPP1, CD226, ZNF395, GIT2, ARFGEF1, STK4, FBXO30, SFT2D3, SRD5A1, DLGAP4,
DTX1, OR6C74, REEP5, MAP4K5, CACNB2, ADTRP, GYPE, USP9Y, HSD3B7, FURIN, H2AC6, CACNA1D, VPS8, UNC13B, CASK, DDIT4, PIGB, EMILIN2, BEND2, SH3TC1, ZNF12, TMEM192, HEPHL1, GDAP1, KLF3,
SLAMF1, RBP1, RGPD4, EOMES, NEGR1, IFTAP, PLCL2, EFCAB10, ZNF429, OR56A3, ZBTB38, AGAP9, TDRD12, UBR3, ZNF385D, AAK1, IL32, ARSK, IQGAP2, SLC35G3, SLC43A2, TBC1D31, ASH1L, CDH4, SOS2,
IRAK1BP1, ZNF16, LRP12, ABCG1, PTPRD, NEK10, LYN, RASGRP3, FRG2, CLNK, SYTL1, APOBEC2, MYLIP, LPP, PNPLA4, CTSS, NPNT, RORB, FGR, LIPC, SLC4A10, PTPN7, TM2D1, AFF3, CCDC171,
KAT6B, YPEL5, PROM2, FRY, TFG, MIB1, ZNF506, TENM1, CFAP298-TCP10L, RAB8B, CDC50A, RBM12B, DNAJC16, SLC16A10, ITPR2, PLEK, FGFR1OP2, AKR1C2, PAG1, CCDC86, CTSV, DRP2, GPR158, SLC4A7, MBD5,
SYNE1, ITGA9, PAFAH2, KLF2, EREG, LNPEP, UBE2F, PCDHA10, ACP3, HIGD1C, SLC6A4, KLHL28, XRN1, ZNF44, SATB1, MTMR14, TSPAN10, MIGA1, CD84, CDC42EP3, MGAT4C, PDLIM3, MSTN, KMT5B, NUMBL,
NRIP1, BKGD, TBK1, COL5A3, AHDC1, PRKAR1A, BCL9L, TOGARAM1, ANKAR, ZNF721, RPS6KA2, MGST1, RGS9BP, PTPRE, CTAG2, PLAGL1, CSRP2, MTG2, KDM5B, ZNF141, CD8B, AHI1, FGD4, FLRT3, LHFPL2,
DDC, TGFBR3, SAMD12, KLHL36, CXorf38, ITGB6, THAP6, MAF, PPP1R14B, CD52, SRGN, TBXAS1, CD22, CRTAC1, SPOCK2, NPY, SLC26A4, TMEM120B, CDC37L1, LRRC19, VCPIP1, SLC35E3, PTGDR, PSEN1, ID2,
ELF4, KCNA3, TFF2, EGR3, TFCP2L1, KANSL1L, RRM2B, PLEKHB2, PNRC1, LDLRAD4, ITIH1, ABAT, SLFN12L, CPAMD8, SELL, RAPGEF4, HSPA4L, AK9, NUDT19, FRMD1, PIKFYVE, DMTF1, SLCO6A1, LSM11, PGM2L1,
TKTL1, POU3F2, AHNAK, ANKRD44, LPAR6, NTAN1, NUAK2, FBXO32, ZNF417, REV3L, ZC3HAV1, ARIH1, SYNGAP1, ZBTB20, CCR9, BIRC6, KPNA5, PTCHD1, BAZ2A, TFF3, SAMD9L, SCHIP1, PTCH1, UGT2A1, MINDY2,
TSC1, RNF213, CD8B2, PLEKHM1, GTF2IRD2B, TASP1, TMC1, RFTN2, TCF7L2, ERAP1, FZD9, FTL, SBSPON, IL24, FRZB, COQ10B, CAMK2D, NANOS1, STK17B, ACOX1, MFSD1, BTG1, SPG11, ALOX5AP, SLC37A2,
CREBRF, SDCCAG8, ADHFE1, ACVR2A, AKR1B10, OR10A2, XXYLT1, CASP8, SYT15B, THADA, EPG5, OSTM1, AKR1D1, P4HB, GLRA3, PCSK6, ADCY2, MLIP, ZBTB10, SLC8A1, SQSTM1, RORA, CMTM8, GRIA4, CNDP2,
TARM1, SOWAHD, MAN1A2, VPS13C, CCDC69, COL6A6, TC2N, ADAM29, SYNRG, PSG1, ERCC6, RAG1, MXI1, EFHC1, ATP9B, LAX1, PTPRC, ZNF805, FOXN3, ZNF436, LEPROT, SLFN12, ZNF773, CERS6, CCSER2,
IPCEF1, KLRB1, USP53, MAB21L1, IRF1, CHST15, SLC44A3, PCCA, SNX13, GALNT2, CDH15, CERT1, NUP210, SIRPA, DNASE2, ZNF292, TNFRSF9, UBAP1L, COL11A1, CNGB3, CHDH, ZNF322, CASP14, SNX29, PLK2,
ELF5, KMT2E, LAPTM4B, ATAD2B, DIP2A, CELF2, PON1, ACTR3C, PCDHB10, SLC6A20, HEXA, EEF1AKMT3, RIPOR2, GASK1A, ADAM32, ZNF546, DENND2D, PLXDC2, HLA-E, SLC33A1, PLCG2, SUCNR1, ZNF793, ACSF3, FREM3,
HOOK2, CYLD, C12orf56, C1orf105, DSE, PCDHGA1, BCLAF3, TXK, ARLN, POC1B-GALNT4, DNAH10, NHLRC3, SERPINA10, AMPH, N4BP2L2, SNX14, NCEH1, YPEL2, IDS, AKR1C1, ALG14, TSC2, SGMS2, LTB, S100A4,
ADSS1, TTC14, ATP10B, FNIP1, VSTM4, LGALS1, ORAI2, LENG8, ADAM10, DIP2C, AACS, GSAP, MDM4, SMIM14, ARL6IP5, PDGFC, LPCAT2, BIRC3, CCNJ, SPG7, CCDC194, PGF, CYP2U1, MGLL, CCM2,
RUFY2, ZKSCAN4, GPC6, DHRS7, SLC35F5, GPR52, CD96, SLC35E1, TBC1D32, ERN1, ZNF630, DRC7, MYO1F, MACROD2, ISLR2, NECTIN4, OSBPL2, COG5, GNPTAB, GBP1, REDIC1, MAGI2, NXPE3, VWC2L, PRL,
COL10A1, LMBR1L, NUAK1, C16orf54, FCGRT, ELAPOR1, TPST2, BRDT, BLOC1S6, ZDHHC24, PLEKHH3, TXNIP, PLEKHM3, CCDC38, UBL3, ITIH3, CT45A10, ZNF791, TSPYL1, MEAK7, PAX5, PTPN22, AK8, DNAH8, RBM23,
MSI2, GLUL, SGPP2, DMD, BBIP1, UBE2Z, CRPPA, ATOSA, POU1F1, QSOX1, USF3, CLBA1, RPAP2, USP8, KRT73, SRSF8, S100Z, ARRDC5, PNKD, OR10H1, MED13L, GATAD1, PLLP, LRRIQ1, FBXL13,
SV2C, SYT1, CHRM3, AKAP13, CLIP4, CERK, EGR1, SOSTDC1, CCDC78, KDM7A, PCDH10, BTNL9, SLCO1B1, GSG1L2, MMAB, YIPF7, PHLDA1, SERPINB1, CEP85L, ITPR1, NF1, RCBTB2, TTPAL, ZNF652, PRKCQ,
RNF11, MGAT4A, MAPK12, KDM4B, TRAPPC9, TADA2B, ARMC9, GRHL2, UGT2B15, RALGAPA1, SEMA3A, DOCK5, PCDHGA10, CDKN2A, DENND4C, C19orf12, CFHR3, GPR65, ZDHHC17, PIK3C2A, NMT2, IDNK, NDFIP2, ANO10, OPRD1,
DCN, C14orf132, IL26, BAIAP2, ARB2A, JAK2, ATF7IP, KDM4C, KLHL24, MEF2C, XIAP, SH3BP5, OR7C1, ATM, COPA, MAN1A1, ZIM3, MPL, UGT2B28, TARS3, LETM2, F5, CCR1, CCPG1, TRIB2,
CYFIP1, PIK3R1, EML4, DDX60L, SLC30A2, SCFD1, PBXIP1, CXXC5, ZNF780A, WNT10A, ZHX2, PRAMEF26, TENM4, CCDC186, TINAGL1, UROC1, ZNF91, VCAM1, CLN5, CDIP1, ZNF430, GALNT9, TES, ARSJ, TSPAN6,
ATP2B4, MORN3, SNX18, RGS6, JAK1, RREB1, TRIM22, SNAP23, ACOT9, GSK3B, HDAC9, SLC19A3, CA13, FAT4, PRDM1, ZMAT3, MAGEA10, EFCAB14, SCART1, PRKCH, SESN3, ATE1, ARHGAP5, RGL4, OLFM3,
RGN, MIEF2

Down-regulated or lower (1312):
AARS1, AARS2, ABCE1, ABCF1, ACADM, ACD, ACOD1, ACOT7, ACRV1, ACSL3, ACSM3, ACTL6A, ACTN4, ACYP1, ADAMTS1, ADCY8, ADSL, ADSS2, AGO2, AHCY, AIDA, AIFM1, AK1, AK2, AK6,
AK8, AKAP1, AKR1B10, ALDH1A2, ALMS1, ALPK1, ALYREF, AMOTL1, ANAPC1, ANAPC15, ANAPC7, ANKRD17, ANLN, ANP32A, ANP32B, ANP32E, AP1B1, API5, APOO, ARHGAP11A, ARIH2, ARL6IP6, ARPC5L, ARX, ASB6,
ASCC3, ASF1B, ASPM, ASRGL1, ATAD2, ATAD5, ATF7, ATG101, ATG3, ATG4C, ATIC, ATP1B3, ATP23, ATP2A2, ATP5MC3, ATP5MF, ATXN10, AURKA, AURKB, AUTS2, BAG2, BARD1, BAZ1B, BCAT1, BCCIP,
BCL11A, BCL2, BCL2L12, BCLAF1, BDH1, BIRC5, BLM, BLOC1S1, BMS1, BNIP3L, BOD1, BOLA2-SMG1P6, BOLA3, BRCA1, BRCA2, BRCC3, BRD4, BRD7, BRD8, BRI3BP, BRICD5, BRIP1, BRIX1, BTAF1, BUB1,
BUB1B, BUD13, BYSL, BZW2, C18orf54, C19orf53, C1orf21, C1QL3, C21orf58, C22orf39, C5orf34, C6orf120, C8orf88, C9orf40, CACYBP, CALCOCO2, CALM3, CALML4, CALR, CAMK1D, CAMKK2, CAPRIN1, CAPZB, CASKIN1, CASP2,
CASP8AP2, CBFB, CBX1, CBX2, CBX3, CBX5, CBY1, CCAR1, CCDC15, CCDC18, CCDC34, CCDC59, CCDC93, CCNA2, CCNB1, CCNB2, CCNE2, CCNF, CCNI2, CCNK, CCP110, CCT3, CCT4, CCT5, CCT6A,
CDC20, CDC25A, CDC25B, CDC25C, CDC45, CDC6, CDC7, CDCA2, CDCA4, CDCA7, CDCA7L, CDCA8, CDK1, CDK2, CDK2AP1, CDK4, CDK5RAP2, CDK6, CDK8, CDKN2C, CDKN3, CDT1, CEBPG, CEBPZ, CELF1,
CENPA, CENPE, CENPF, CENPH, CENPI, CENPK, CENPQ, CENPU, CENPV, CENPW, CEP128, CEP152, CEP55, CEP57, CEP78, CETN3, CFAP298, CFAP97, CFDP1, CHAC2, CHAF1A, CHAF1B, CHCHD1, CHCHD2, CHCHD7,
CHD3, CHEK1, CIC, CIMIP2A, CIP2A, CISD2, CKAP2, CKAP2L, CKAP5, CKS2, CLASP2, CLCC1, CLNS1A, CLSPN, CLYBL, CMSS1, CNIH4, CNOT9, CNTRL, CNTROB, COASY, COLGALT1, COPRS, COPS3, COPS6,
COX20, COX5A, CPAP, CPSF2, CPSF6, CPSF7, CREBZF, CSE1L, CSNK1G2, CSNK2B, CSTF3, CTCF, CTNNAL1, CTNNBL1, CTPS1, CUL4A, CWC15, CYCS, DARS1, DARS2, DAZAP1, DBF4, DBNDD2, DCAF1, DCAF6,
DCPS, DCTN2, DCTPP1, DCUN1D1, DDX1, DDX39A, DDX46, DDX5, DDX52, DDX54, DDX55, DDX56, DEDD, DEGS2, DEK, DENND10, DENR, DEPDC1, DEPDC1B, DERA, DERPC, DESI2, DGKH, DHCR24, DHDDS,
DHFR, DHX15, DHX16, DHX33, DHX35, DHX9, DIAPH1, DIAPH2, DIAPH3, DKC1, DLGAP5, DNA2, DNAAF5, DNAJC15, DNAJC21, DNAJC24, DNAJC5, DNAJC9, DNMT1, DNMT3B, DNPEP, DNTTIP2, DOC2A, DOT1L, DPAGT1,
DPEP2, DPEP3, DPYSL2, DROSHA, DSCC1, DSN1, DSTN, DTL, DUT, DVL1, DVL3, E2F1, E2F2, E2F3, E2F7, E2F8, EBNA1BP2, ECI1, ECT2, EDC3, EED, EEF1AKMT2, EEF1E1, EFTUD2, EI24,
EIF1AY, EIF2AK1, EIF2AK2, EIF2B1, EIF2B3, EIF2B5, EIF2S1, EIF2S2, EIF3A, EIF3C, EIF3CL, EIF3J, EIF4A3, EIF4E, EIF4E2, EIF4G1, EIF5B, ELAC2, ELAVL1, EMC8, EME1, ENAH, ENC1, ENDOD1, ENO1,
ENO2, ENOSF1, ENY2, EP400, EPB41L2, ERG28, ERN2, ERVK3-1, ESCO2, ESD, ESF1, ESPL1, ETF1, EWSR1, EXO1, EXOSC3, EXOSC9, EZH2, EZR, F13A1, FABP5, FAF1, FAM111A, FAM111B, FAM133B,
FAM216A, FANCA, FANCB, FANCD2, FANCG, FANCI, FARSB, FASTKD1, FBN1, FBRSL1, FBXO11, FBXO4, FBXO43, FBXO45, FBXO5, FEN1, FGFR1, FIGNL1, FIMP1, FIP1L1, FIRRM, FKBP3, FLII, FNIP2, FSD2,
FSTL1, FTH1, FUBP1, FUNDC2, FUS, FYRD1, G3BP1, GADD45GIP1, GAPVD1, GART, GATC, GCN1, GDNF, GEMIN2, GEMIN4, GEN1, GGCT, GGCX, GIGYF1, GINS1, GINS3, GK, GKAP1, GLE1, GLO1,
GLRX3, GMNN, GMPS, GNB4, GNL1, GNL2, GNL3, GNPAT, GNPDA1, GOLT1A, GPANK1, GPATCH4, GPD2, GPN3, GPR180, GPR19, GRIN3B, GRSF1, GRWD1, GSPT1, GTF2F2, GTF2H2, GTPBP3, GTPBP4, GTSE1,
GXYLT2, H1-2, H2AC11, H2AC4, H2AZ1, H2AZ2, H2BC3, H2BC4, H2BC9, H3C7, H4C15, HADH, HAUS6, HCFC1, HDAC2, HDGF, HDGFL3, HDLBP, HELLS, HEXB, HIKESHI, HIRIP3, HJURP, HLTF, HMGB1,
HMGB2, HMGB3, HMGCS1, HMGN2, HMGN5, HMGXB4, HMMR, HNRNPA1, HNRNPA2B1, HNRNPA3, HNRNPAB, HNRNPC, HNRNPD, HNRNPDL, HNRNPF, HNRNPH1, HNRNPH3, HNRNPK, HNRNPM, HNRNPR, HNRNPU, HNRNPUL1, HNRNPUL2, HOXA10, HOXA9,
HPS4, HSBP1, HSD17B6, HSF2, HSP90AA1, HSP90AB1, HSPA14, HSPA9, HSPD1, HSPE1, HYPK, ICMT, ID3, IDH2, IER5, IFI16, IFT25, IFT54, IGSF8, IL18BP, ILDR2, ILF2, ILF3, ILRUN, IMMT,
IMPDH2, INCENP, ING1, ING3, ING5, INTS7, INVS, IPO5, IPO7, IPO9, IRS2, IRX5, ISOC1, ITGB1BP1, ITPK1, ITPRID2, ITPRIPL1, IVNS1ABP, IWS1, JADE1, JADE2, JPT1, JPT2, JUN, KAT14,
KATNBL1, KBTBD11, KBTBD2, KCTD5, KDM2B, KHDC1, KHDRBS1, KHSRP, KIAA0753, KIAA1586, KIF11, KIF14, KIF15, KIF18A, KIF18B, KIF1C, KIF20A, KIF20B, KIF23, KIF2A, KIF2C, KIF4A, KIF7, KIFC1, KLHL23,
KNL1, KNOP1, KNSTRN, KPNA2, KPNA3, KPNA6, KPNB1, KTN1, LAMTOR2, LARP1, LARS1, LBR, LDHA, LDHB, LDLR, LENG9, LETM1, LIN54, LIN9, LMNB1, LMO7, LONP1, LONRF1, LPGAT1, LRIF1,
LRPPRC, LRRC28, LRRC37B, LRRC41, LRRC59, LRRCC1, LRTOMT, LSG1, LSM4, LSM5, LSM6, LSMEM2, LTA4H, LUC7L, LUC7L2, LYAR, MACIR, MACROH2A1, MAD2L1, MAD2L2, MAFG, MAGOHB, MAP3K20, MAP4, MAP4K4,
MAP7D3, MAPK1IP1L, MARS1, MASTL, MBD4, MBNL3, MBOAT1, MCM10, MCM3, MCM4, MCM5, MCM6, MCM7, MCM8, MCMBP, MCUB, MCUR1, MDFIC, MDH2, MEA1, MED12, MED31, MELK, METAP2, METTL5,
MEX3A, MFHAS1, MID1IP1, MIEN1, MIPEP, MIS18A, MIS18BP1, MIX23, MKI67, MMAB, MMACHC, MMP1, MNAT1, MND1, MORF4L2, MPC2, MPHOSPH6, MPHOSPH9, MPRIP, MRE11, MRPL11, MRPL13, MRPL14, MRPL15, MRPL17,
MRPL3, MRPL37, MRPL42, MRPL47, MRPL48, MRPL51, MRPL52, MRPL9, MRPS27, MRPS35, MRPS5, MRTO4, MSANTD2, MSH2, MSH6, MSL2, MTCH1, MTCH2, MTHFD1, MTHFD1L, MTHFD2, MTX1, MTX2, MUSK, MUTYH,
MVK, MX1, MXD3, MYB, MYBL1, MYCBP, MYEF2, MYH10, MYO19, MZT1, NAA50, NAB1, NAE1, NAGA, NAMPT, NAP1L1, NASP, NAT10, NAXE, NBPF15, NCAPD2, NCAPD3, NCAPG, NCAPG2, NCAPH,
NCAPH2, NDC1, NDC80, NDOR1, NDUFA6, NDUFAB1, NDUFAF5, NDUFAF8, NDUFB6, NDUFS6, NECAB1, NECTIN3, NEDD1, NEIL3, NEK2, NELFE, NENF, NFYB, NGDN, NIBAN1, NKD2, NLE1, NME1, NMT1, NNT,
NOAZFP, NOG, NOL11, NOL3, NOL7, NOL8, NOLC1, NOM1, NONO, NOP14, NOP56, NOP58, NOP9, NPAT, NPIPA2, NPM1, NPPC, NPR2, NR2C1, NRDC, NRF1, NSD2, NSD3, NSMCE4A, NSUN5,
NUCKS1, NUDC, NUDCD2, NUDT21, NUDT5, NUF2, NUFIP1, NUP107, NUP133, NUP155, NUP205, NUP50, NUP62, NUP85, NUP93, NUSAP1, NUTF2, OAS3, ODF2, OGFOD1, OGN, OSBPL11, OXCT1, PA2G4, PABIR2,
PABPC4, PABPN1, PACC1, PACSIN2, PAF1, PAICS, PANK2, PAQR3, PAQR4, PARD3, PARP1, PARP2, PARPBP, PAWR, PBK, PBRM1, PBX3, PCGF5, PCLAF, PCM1, PCNA, PCNT, PDAP1, PDCD11, PDE12,
PDHA1, PDS5A, PDS5B, PDSS1, PELP1, PFDN2, PFKP, PGBD1, PGM2, PGP, PHRF1, PHTF2, PHYKPL, PI4K2B, PIBF1, PIGL, PIH1D1, PIMREG, PINX1, PITPNA, PKLR, PKMYT1, PKN1, PKP4, PLEKHO1,
PLK4, PLSCR1, PM20D2, PMAIP1, PMCH, PNN, PNO1, POC1A, POLA1, POLA2, POLD2, POLD3, POLE3, POLR1D, POLR2D, POLR2F, POLR3K, POMP, POMT2, POT1, POTEF, PPA2, PPIA, PPIF, PPIG,
PPM1A, PPM1B, PPM1G, PPOX, PPP1CC, PPP1R12C, PPP1R13B, PPP1R9B, PPP2R1A, PPP2R3B, PPRC1, PRC1, PRDX1, PRIM1, PRKAR2B, PRKD3, PRKRIP1, PRPF19, PRPF38B, PRPF39, PRPF4, PRPF40A, PRR11, PSIP1, PSMA2,
PSMA4, PSMA6, PSMB2, PSMC1, PSMC6, PSMD1, PSMD10, PSMD11, PSMD12, PSMD14, PSMD2, PSMD7, PSME3, PSME3IP1, PSMG1, PTBP1, PTBP2, PTBP3, PTCD3, PTGES3, PTMA, PTPN11, PTTG1, PUM3, PUSL1,
PYDC1, PYGO1, QSER1, RAB33B, RABEPK, RABGEF1, RAD21, RAD23A, RAD23B, RAD51, RAD51AP1, RAD51C, RAD54B, RAI1, RALGPS2, RAN, RANBP1, RANGAP1, RAVER2, RBBP6, RBBP7, RBBP8, RBL1, RBM10, RBM14-RBM4,
RBM15, RBM17, RBM25, RBM28, RBM8A, RBMX, RCBTB1, RCC1, RCC1L, RCCD1, RDM1, RDX, RELT, REPS1, RFC3, RFESD, RFWD3, RGMA, RHNO1, RIOK1, RMI1, RMND5B, RNASE1, RNASE7, RNASEH2A,
RNASEH2B, RNF115, RNF138, RNF187, RNF40, RNF8, RNPS1, RPA3, RPAP3, RPL14, RPSA, RPUSD4, RRAD, RRAGD, RRM1, RRM2, RRP1B, RRP7A, RSRC1, RTF1, RTN3, RTRAF, RUFY1, RUMY1, RUMY3,
RUVBL1, SAAL1, SACK1D, SAE1, SAFB, SAP130, SAPCD2, SASS6, SAYSD1, SCD, SCNN1D, SDHA, SEC63, SELENOI, SENP1, SEPHS1, SEPTIN8, SERBP1, SET, SF3A1, SF3A3, SF3B2, SFMBT1, SFPQ, SFXN1,
SFXN4, SGO1, SGO2, SH3GLB2, SHCBP1, SHMT2, SHQ1, SIN3A, SINHCAF, SKA2, SKA3, SLBP, SLC16A1, SLC19A1, SLC25A11, SLC25A37, SLC25A40, SLC29A2, SLC2A4RG, SLC37A4, SLC38A2, SLC5A6, SLC7A1, SLCO4A1, SLF1,
SLF2, SLFN11, SLFN13, SLK, SLTM, SMARCA4, SMARCA5, SMARCC1, SMARCC2, SMC1A, SMC3, SMC4, SMC6, SMIM44, SMNDC1, SNRNP200, SNRNP48, SNRPA1, SNRPB, SNRPC, SNRPD2, SNRPD3, SNRPE, SNRPF, SNRPG,
SNW1, SNX21, SNX5, SOAT2, SORD, SPAG5, SPART, SPC25, SPDL1, SPDYA, SPECC1L, SPIN4, SPNS2, SPTBN1, SQLE, SREBF2, SREK1, SRGAP2, SRGAP2B, SRGAP2C, SRP72, SRPK1, SRRM1, SRRM2, SRRT,
SRSF1, SRSF10, SRSF11, SRSF2, SRSF3, SRSF7, SS18L2, SSB, SSRP1, SSX2IP, STAG2, STAU1, STIL, STK25, STK39, STMN1, STOML2, STRBP, STRN, STT3B, STX2, STXBP1, SUB1, SUCLG1, SUMO1,
SUN1, SUPT16H, SUZ12, SYNC, SYNCRIP, SYNJ2, TACC3, TADA2A, TAF1B, TAF4B, TAF5, TAF6, TARDBP, TARS1, TATDN2, TBC1D1, TBCA, TCAF1, TCEA3, TCERG1, TCF19, TCF7L1, TCHP, TCOF1, TDP1,
TEDC1, TELO2, TEX30, TFDP1, TFRC, THOC2, THOP1, THRAP3, TIA1, TIAL1, TICRR, TIFA, TIMCC, TIMELESS, TIMM22, TIMM8B, TIPIN, TJP2, TLNRD1, TMA16, TMEM106C, TMEM131L, TMEM14A, TMEM18, TMEM237,
TMEM268, TMPO, TMTC4, TNPO2, TNPO3, TOE1, TOP2A, TOPBP1, TP53RK, TPD52, TPGS1, TPGS2, TPI1, TPM3, TPP2, TPR, TPX2, TRA2A, TRA2B, TRAF3, TRAP1, TRIM25, TRIM59, TRIP13, TRMT10A,
TRMT44, TRMU, TRNAU1AP, TROAP, TSLIG3B, TSR1, TTC4, TTF1, TTF2, TTK, TTLL10, TTLL4, TUBA1C, TUBB, TUBG2, TUBGCP3, TXLNG, TXNL4A, U2AF1, U2AF2, U2SURP, UBA2, UBA6, UBE2A, UBE2C,
UBE2I, UBE2L3, UBE2O, UBE2R2, UBE2S, UBE2T, UBR7, UCHL5, UGP2, UHRF1, ULK1, UPF1, UQCC2, URB2, URM1, USP1, USP13, USP14, USP18, USP22, USP3, USP44, USP48, USP5, USP7,
UTP20, UXT, VAMP5, VCF1, VDAC1, VDAC3, VIL1, VIM, VPS13D, VPS29, VPS35, VPS4A, VRK1, VRK2, VTA1, WBP11, WBP4, WDHD1, WDR12, WDR36, WDR4, WDR43, WDR5, WDR76, WDR77,
WEE1, WRNIP1, XPO1, XRCC2, XRCC5, XRCC6, YBX1, YBX3, YEATS4, YIPF2, YLPM1, YWHAE, YWHAQ, ZC3H18, ZC3H4, ZC3H7B, ZC4H2, ZCRB1, ZFP91, ZFYVE19, ZGRF1, ZNF100, ZNF142, ZNF22, ZNF248,
ZNF280B, ZNF367, ZNF41, ZNF438, ZNF695, ZNF704, ZNG1B, ZRANB2, ZRSR2, ZW10, ZWILCH, ZWINT

Gene list: GSE218060 7 V 0 DECITABINE HUMAN
Study: GSE218060
